Gene set: diphenylpyraline-2205
Species: Homo sapiens
Database: Harmonizome dataset CMAP Signatures of Differentially Expressed Genes for Small Molecules
Set type: small molecule perturbation
Association: gene-small molecule associations by differential expression of gene following small molecule perturbation
Measurement: gene expression by microarray

Increased expression (98):
- APOE (apolipoprotein E)
- SORBS3 (sorbin and SH3 domain containing 3)
- ST6GALNAC2 (ST6 N-acetylgalactosaminide alpha-2,6-sialyltransferase 2)
- DNAH17 (dynein axonemal heavy chain 17)
- PRRG2 (proline rich and Gla domain 2)
- LINC00652 (long independently transcribed non-coding RNA 652)
- QPCTL (glutaminyl-peptide cyclotransferase like)
- SLCO2B1 (solute carrier organic anion transporter family member 2B1)
- CNN1 (calponin 1)
- PLD3 (phospholipase D family member 3)
- CIZ1 (CDKN1A interacting zinc finger protein 1)
- SEZ6L (seizure related 6 homolog like)
- CHPF (chondroitin polymerizing factor)
- PDZK1IP1 (PDZK1 interacting protein 1)
- FAM86C1P (family with sequence similarity 86 member C1, pseudogene)
- NUP188 (nucleoporin 188)
- GNRH1 (gonadotropin releasing hormone 1)
- CDKL1 (cyclin dependent kinase like 1)
- ACSBG2 (acyl-CoA synthetase bubblegum family member 2)
- ADGRL3 (adhesion G protein-coupled receptor L3)
- MED27 (mediator complex subunit 27)
- TRPC3 (transient receptor potential cation channel subfamily C member 3)
- PYGB (glycogen phosphorylase B)
- TFF2 (trefoil factor 2)
- THAP10 (THAP domain containing 10)
- TNFAIP1 (TNF alpha induced protein 1)
- JAG1 (jagged canonical Notch ligand 1)
- MR1 (major histocompatibility complex, class I-related)
- ADORA1 (adenosine A1 receptor)
- ATP9B (ATPase phospholipid transporting 9B)
- STK24 (serine/threonine kinase 24)
- EMID1 (EMI domain containing 1)
- DLGAP4 (DLG associated protein 4)
- SH2D4A (SH2 domain containing 4A)
- DRD2 (dopamine receptor D2)
- CATSPERZ (catsper channel auxiliary subunit zeta)
- GALNT8 (polypeptide N-acetylgalactosaminyltransferase 8)
- TACR1 (tachykinin receptor 1)
- CTDSPL (CTD small phosphatase like)
- DMC1 (DNA meiotic recombinase 1)
- DOC2B (double C2 domain beta)
- DOP1B (DOP1 leucine zipper like protein B)
- ALDH1B1 (aldehyde dehydrogenase 1 family member B1)
- SLC67A1-AS (SLC67A1 antisense RNA)
- OR2H2 (olfactory receptor family 2 subfamily H member 2)
- YIPF2 (Yip1 domain family member 2)
- SPIB (Spi-B transcription factor)
- RELN (reelin)
- HCN4 (hyperpolarization activated cyclic nucleotide gated potassium channel 4)
- ITIH2 (inter-alpha-trypsin inhibitor heavy chain 2)
- ICAM5 (intercellular adhesion molecule 5)
- RDX (radixin)
- COBLL1 (cordon-bleu WH2 repeat protein like 1)
- RBFOX1 (RNA binding fox-1 homolog 1)
- MNMIP1 (manchette microtubule inner protein 1)
- CA5A (carbonic anhydrase 5A)
- NRG2 (neuregulin 2)
- CPEB3 (cytoplasmic polyadenylation element binding protein 3)
- DCSTAMP (dendrocyte expressed seven transmembrane protein)
- FNDC8 (fibronectin type III domain containing 8)
- BTNL3 (butyrophilin like 3)
- GUK1 (guanylate kinase 1)
- AGXT (alanine--glyoxylate aminotransferase)
- MAP7 (microtubule associated protein 7)
- MC2R (melanocortin 2 receptor)
- SIT1 (signaling threshold regulating transmembrane adaptor 1)
- SPTLC2 (serine palmitoyltransferase long chain base subunit 2)
- NECAB2 (N-terminal EF-hand calcium binding protein 2)
- PRKAR1B (protein kinase cAMP-dependent type I regulatory subunit beta)
- STARD13 (StAR related lipid transfer domain containing 13)
- NES (nestin)
- TP63 (tumor protein p63)
- RGS5 (regulator of G protein signaling 5)
- CD6 (CD6 molecule)
- EDNRA (endothelin receptor type A)
- FAM76A (family with sequence similarity 76 member A)
- RASAL1 (RAS protein activator like 1)
- DEFA4 (defensin alpha 4)
- PROZ (protein Z, vitamin K dependent plasma glycoprotein)
- RAC3 (Rac family small GTPase 3)
- SRPX (sushi repeat containing protein X-linked)
- ONECUT1 (one cut homeobox 1)
- MVP (major vault protein)
- OLFM1 (olfactomedin 1)
- CACNB1 (calcium voltage-gated channel auxiliary subunit beta 1)
- REC8 (REC8 meiotic cohesin complex component)
- GSN (gelsolin)
- B3GALNT1 (beta-1,3-N-acetylgalactosaminyltransferase 1 (Globoside blood group))
- PICALM (phosphatidylinositol binding clathrin assembly protein)
- HAS2 (hyaluronan synthase 2)
- SLC17A7 (solute carrier family 17 member 7)
- CTNS (cystinosin, lysosomal cystine transporter)
- GRM1 (glutamate metabotropic receptor 1)
- PPARA (peroxisome proliferator activated receptor alpha)
- BMP7 (bone morphogenetic protein 7)
- INPP5K (inositol polyphosphate-5-phosphatase K)
- HTR2B (5-hydroxytryptamine receptor 2B)
- CCND1 (cyclin D1)

Decreased expression (97):
ERN2, EPHA4, RAB3IL1, TPM3, MECR, SPIDR, BYSL, KCNS1, TSC22D4, IGF2BP2, ASPN, SLC7A7, TYW2, CYP17A1, SYCP2, RABL6, TAF15, UAP1L1, CES3, NBEA, TTLL1, PTDSS2, UBE2NL, PRRG4, POM121,
TMC7, SPATA2L, ZNF574, LOC100287590, DGAT1, COQ6, FGL1, CCDC106, HYAL2, DOCK4, DHRS11, IL1RAPL2, EXOSC1, TRIM25, QTRT1, SLC44A1, SGPP1, NDE1, TAS2R10, GPR27, SCD5, LIMS2, RAP1GAP2, BCL2L2, IFI6,
SIRT6, ELP6, TRPV1, COL4A2, SLC25A23, CEP97, BTBD18, ZNF76, C1RL, BATF, TRPV6, FANCF, HROB, ARHGEF10L, TBXAS1, FHOD1, MYBPH, HAAO, DEAF1, CTNNBIP1, ABCA7, FAM50B, KCNMB1, PLCB3, CCDC9,
MICALL2, CYP2W1, WDR62, ARSB, SALL2, ABHD18, ETV4, SLC9A1, CEP170B, RNASEL, BAP1, VNN1, PYHIN1, H2BC10, GUSBP3, GNG4, SMYD5, KLHL28, PORCN, PARG, C5AR1, ADGRG2
